Genes Down-Regulated In Pons Of 18 Week Old WT Mice Vs Atxn 1 154Q/2Q Mice Both Treated With Vehicle GSE114674
Homo sapiens, Enrichr library HDSigDB Human 2021

Study: GSE114674
Set type: gene signatures collected for Huntington's disease research
Resource: https://www.hdinhd.org/

Genes (26):
CTNNAL1, CDKN1C, ACADM, GTF2F2, ATP5MK, APOO, WDR72, MYCBP, PON2, PRKCQ, HMGN5, TRAPPC6B, IFT74, CAB39L, PTS, PDIA3, SLC15A2, TMEM220, TMEM59, ATG4A, UQCRB, CUL4B, PRPS2, LARP1B, GGH,
THYN1
